Gene list: CPC002 VCAP 6H-nefazodone hydrochloride-10.0
Species: Homo sapiens
Database: Enrichr library LINCS L1000 Chem Pert
Set type: genes differentially expressed after treatment with a drug or compound
Resource: https://clue.io/

Up-regulated or higher (6):
- BAZ2A (bromodomain adjacent to zinc finger domain 2A)
- GINS3 (GINS complex subunit 3)
- SNHG20 (small nucleolar RNA host gene 20)
- IL16 (interleukin 16)
- BRF2 (BRF2 general transcription factor IIIB subunit)
- NOL7 (nucleolar protein 7)

Down-regulated or lower (35):
ABCG1 ACOT7 ADRB2 AKR1C1 ANXA11 APEH APMAP ARHGAP25 ATP6V1C1 B9D2 BEX4 BNIP3 CAV2 CDC14A CDC14B CLDN14 DNAJC12 DNAJC6 DPYD EEF1G ENPP1 GATA4 HARS1 HLA-DRA HMG20B
HNRNPH2 ITIH4 KLF3-AS1 LYRM1 MBNL2 PMM2 TMEM109 TMEM230 TPD52L2 WDR83OS
